Set: Studied phenotype reference corresponding targeted, PMC6037853 (Table1)
Species: Homo sapiens
Database: Enrichr library Table Mining of CRISPR Studies
Study: PMC6037853
Set type: hits from tables of published CRISPR screens

Genes (12):
ALDH7A1, ARMC9, BRF1, CFAP53, PITX2, PSMD12, RPS14, SMCHD1, SOX10, TWIST2, TYR, UROD
